Organism: Homo sapiens
Source: Harmonizome dataset Carcinogenome Chemical Perturbation Carcinogenicity Signatures
Set type: small molecule perturbation
Association: gene-small molecule perturbation associations by differential expression of gene following small molecule perturbation
Measurement: gene expression by L1000 assay

Increased expression (43):
DNMT3A, CCL2, CHMP6, NUDT9, NOTCH1, CARMIL1, MLLT11, P4HTM, GRWD1, CXCR4, CASP10, PEX11A, MMP2, SSBP2, SHB, MAP3K4, ETS1, ANKRD36C, ZFP36, TENT4A, TREM1, SH3D19, HEG1, RGPD2, RNF103-CHMP3,
VPS28, TCFL5, PIGB, MEST, HEBP2, GPA33, GPATCH8, PAF1, PTK2, MAP7, BRD7, CSE1L, MMP15, FAM124B, NELL2, VIL1, SLC10A2, CERK

Decreased expression (28):
- TLCD3A (TLC domain containing 3A)
- CCNB2 (cyclin B2)
- GOLT1B (golgi transport 1B)
- VAT1 (vesicle amine transport 1)
- TM9SF3 (transmembrane 9 superfamily member 3)
- DNAJA3 (DnaJ heat shock protein family (Hsp40) member A3)
- DHRS7 (dehydrogenase/reductase 7)
- YTHDF1 (YTH N6-methyladenosine RNA binding protein F1)
- HMG20B (high mobility group 20B)
- EGF (epidermal growth factor)
- SNX11 (sorting nexin 11)
- S100A4 (S100 calcium binding protein A4)
- FIS1 (fission, mitochondrial 1)
- GPR137B (G protein-coupled receptor 137B)
- ABCF3 (ATP binding cassette subfamily F member 3)
- YIF1A (Yip1 interacting factor homolog A, membrane trafficking protein)
- OXA1L (OXA1L mitochondrial inner membrane insertase)
- EED (embryonic ectoderm development)
- MALT1 (MALT1 paracaspase)
- HLA-DMA (major histocompatibility complex, class II, DM alpha)
- LSM6 (LSM6 homolog, U6 small nuclear RNA and mRNA degradation associated)
- WDR83OS (WD repeat domain 83 opposite strand)
- ATP6V0C (ATPase H+ transporting V0 subunit c)
- GAK (cyclin G associated kinase)
- CCL17 (C-C motif chemokine ligand 17)
- MGST3 (microsomal glutathione S-transferase 3)
- IBTK (inhibitor of Bruton tyrosine kinase)
- SUPV3L1 (Suv3 like RNA helicase)

Gene set: CRCGN013_HEPG2_24H:A17
methyleugenol 2.52 um perturbation at 24 h in HEPG2 (Carcinogenome)
